Organism: Homo sapiens
Source: Harmonizome dataset Tahoe Therapeutics Tahoe 100M Perturbation Atlas
Set type: drug perturbation
Association: gene-drug perturbation associations by differential expression of gene following drug perturbation
Measurement: gene expression by RNA-seq

Increased expression (100):
- TIMP3 (TIMP metallopeptidase inhibitor 3)
- PDLIM5 (PDZ and LIM domain 5)
- PALM2AKAP2 (PALM2 and AKAP2 fusion)
- FLNB (filamin B)
- CD55 (CD55 molecule (Cromer blood group))
- HERC4 (HECT and RLD domain containing E3 ubiquitin protein ligase 4)
- RASAL2 (RAS protein activator like 2)
- MSN (moesin)
- RABGAP1L (RAB GTPase activating protein 1 like)
- SLC35F3 (solute carrier family 35 member F3)
- DPYD (dihydropyrimidine dehydrogenase)
- N4BP2L2 (NEDD4 binding protein 2 like 2)
- IL1RAPL1 (interleukin 1 receptor accessory protein like 1)
- ALCAM (activated leukocyte cell adhesion molecule)
- POTEF (POTE ankyrin domain family member F)
- EGFR (epidermal growth factor receptor)
- ADAMTS6 (ADAM metallopeptidase with thrombospondin type 1 motif 6)
- LUZP1 (leucine zipper protein 1)
- RCOR1 (REST corepressor 1)
- BCAR3 (BCAR3 adaptor protein, NSP family member)
- RAI14 (retinoic acid induced 14)
- PDE4D (phosphodiesterase 4D)
- ATP2B4 (ATPase plasma membrane Ca2+ transporting 4)
- LMO7 (LIM domain 7)
- ZMYND8 (zinc finger MYND-type containing 8)
- INTS6 (integrator complex subunit 6)
- PHLDB2 (pleckstrin homology like domain family B member 2)
- DDX60L (DExD/H-box 60 like)
- ANO1 (anoctamin 1)
- CLIC4 (CLIC family member 4)
- SULF1 (sulfatase 1)
- CDC42BPA (CDC42 binding protein kinase alpha)
- RAD51B (RAD51 paralog B)
- SRGAP1 (SLIT-ROBO Rho GTPase activating protein 1)
- CAP1 (cyclase associated actin cytoskeleton regulatory protein 1)
- DOCK5 (dedicator of cytokinesis 5)
- FTH1 (ferritin heavy chain 1)
- EGR1 (early growth response 1)
- DDAH1 (dimethylarginine dimethylaminohydrolase 1)
- MCL1 (MCL1 apoptosis regulator, BCL2 family member)
- LRRFIP1 (LRR binding FLII interacting protein 1)
- RABGEF1 (RAB guanine nucleotide exchange factor 1)
- ITGA3 (integrin subunit alpha 3)
- EXOC4 (exocyst complex component 4)
- DGKH (diacylglycerol kinase eta)
- CDK6 (cyclin dependent kinase 6)
- CAPRIN2 (caprin family member 2)
- AKAP13 (A-kinase anchoring protein 13)
- SOX7 (SRY-box transcription factor 7)
- WARS1 (tryptophanyl-tRNA synthetase 1)
- HDAC9 (histone deacetylase 9)
- CALB1 (calbindin 1)
- PLS3 (plastin 3)
- TJP1 (tight junction protein 1)
- EPB41L1 (erythrocyte membrane protein band 4.1 like 1)
- SLC38A2 (solute carrier family 38 member 2)
- ABI3BP (ABI family member 3 binding protein)
- FUT8 (fucosyltransferase 8)
- ITGA2 (integrin subunit alpha 2)
- EIF4G3 (eukaryotic translation initiation factor 4 gamma 3)
- PICALM (phosphatidylinositol binding clathrin assembly protein)
- ASAP2 (ArfGAP with SH3 domain, ankyrin repeat and PH domain 2)
- PODXL (podocalyxin like)
- ST3GAL6 (ST3 beta-galactoside alpha-2,3-sialyltransferase 6)
- NSMCE2 (NSE2 SUMO ligase component of SMC5/6 complex)
- EXOC6B (exocyst complex component 6B)
- PTPN1 (protein tyrosine phosphatase non-receptor type 1)
- OXR1 (oxidation resistance 1)
- THSD4 (thrombospondin type 1 domain containing 4)
- LAMC2 (laminin subunit gamma 2)
- TGM2 (transglutaminase 2)
- SLCO1B3 (solute carrier organic anion transporter family member 1B3)
- VMP1 (vacuole membrane protein 1)
- PRSS23 (serine protease 23)
- RNF217 (ring finger protein 217)
- PCDH1 (protocadherin 1)
- SLCO1B3-SLCO1B7 (SLCO1B3-SLCO1B7 readthrough)
- DLGAP4 (DLG associated protein 4)
- TXNIP (thioredoxin interacting protein)
- MICAL2 (microtubule associated monooxygenase, calponin and LIM domain containing 2)
- SDCCAG8 (SHH signaling and ciliogenesis regulator SDCCAG8)
- CYB5R3 (cytochrome b5 reductase 3)
- RTN4 (reticulon 4)
- WNT2B (Wnt family member 2B)
- CORO2A (coronin 2A)
- FER (FER tyrosine kinase)
- PALLD (palladin, cytoskeletal associated protein)
- ITGBL1 (integrin subunit beta like 1)
- SETX (senataxin)
- PTHLH (parathyroid hormone like hormone)
- HSPG2 (heparan sulfate proteoglycan 2)
- CD9 (CD9 molecule)
- MPRIP (myosin phosphatase Rho interacting protein)
- ITGA6 (integrin subunit alpha 6)
- ASAP1 (ArfGAP with SH3 domain, ankyrin repeat and PH domain 1)
- EXT1 (exostosin glycosyltransferase 1)
- SRRM2 (serine/arginine repetitive matrix 2)
- CPEB4 (cytoplasmic polyadenylation element binding protein 4)
- SLC7A1 (solute carrier family 7 member 1)
- MYADM (myeloid associated differentiation marker)

Decreased expression (100):
MYOF, HSP90B1, ANXA1, TRIO, HSPA5, KIAA1217, OGA, EMP1, RICTOR, CD44, GNAS, MEF2A, KDM3A, ESYT2, NDRG1, NAMPT, MBNL2, H1-0, TMSB4X, GAPDH, CANX, ATP1B1, EZR, LMNA, SLC5A3,
SMAD3, MORF4L2, ARFGEF2, TPT1, S100A10, NFATC2, RPLP1, RBM39, ERO1A, BHLHE40, RLF, MTSS1, ANXA2, PTMA, MARCHF6, RPS6, KMT2E, AHNAK, ARL6IP1, TAF1D, GPRC5A, KLF5, LOC112694756, GOLGA4, ABTB2,
RPL23, ARID4B, YBX3, PGK1, CUL4B, SEMA4B, TMSB10, POLR2A, ANKRD10, ERC2, ARF1, NAP1L1, MED13L, SDC4, NPM1, HELZ, SUCO, KRT17, CAV1, PDK3, FSCN1, MXI1, ZNF292, QKI, PRELID2,
SPAG9, FHIP1A, PNISR, RRBP1, IRF2BP2, ANLN, PLEC, AP3B1, DYRK1A, MBNL1, FAM13A, HERC3, RPS21, SPATS2L, MAP3K2, ANKRD33B, IER3, DPM1, LMAN1, IFRD1, FNDC3B, CEMIP, BZW2, HNRNPA2B1, RPS24

Gene list: Neratinib_Hs 766T
Neratinib perturbation in Hs 766T cell line (Tahoe Therapeutics)
